CPC005 A375 24H-nicardipine hydrochloride-10.0
Homo sapiens, Enrichr library LINCS L1000 Chem Pert

Set type: genes differentially expressed after treatment with a drug or compound
Resource: https://clue.io/

Up-regulated or higher (73):
IGHM, TCTN1, CYP2E1, TG, PRDM5, FAM149B1, MPZL1, CRYGC, ITGA4, ADAM28, TXNRD1, ERAP1, HUS1, TDRD3, CSF2RA, NRG1, OGT, KIF22, IQGAP1, IGFBP1, YIPF1, CRYGA, KRT31, TAX1BP1, HMOX1,
EXOSC4, ITGB1BP1, SMC1A, DECR2, TBC1D1, AGPAT3, MLEC, FSD1, YME1L1, UCP3, ARID4B, KCNA2, IDUA, MCTP1, LIN7A, ZWINT, RBKS, IVD, ZXDB, ZWILCH, OR10J1, MPP3, PSMD10, DYNLT3, MTCL1,
DIRAS3, VCL, FUBP1, VAMP3, GMFB, IGF1R, ABI2, RELB, DBH, IGHMBP2, ITGA8, SFRP1, DNMT1, KDM3A, JMJD7, CRYGB, TANC2, CHAC1, DNM1L, PNMA2, DDR2, IFT122, KLHL20

Down-regulated or lower (35):
LOC644450, GPLD1, FAM234B, EVA1B, BFAR, BABAM2, ADRB3, DRAM1, CROCC, PPID, ATG3, CDC23, ADGRB1, BBS10, ATXN7L1, ASMT, ATP6V0E1, SLC1A4, ACRV1, BCR, EPB41L1, OTOF, QTGAL, RETREG2, ADCY2,
NRSN2, CDH4, BPESC1, DNAH9, BAHD1, AKR1C1, CPNE6, AHNAK, DYNLL1, ARHGAP35
